Organism: Homo sapiens
Source: Harmonizome dataset LINCS L1000 CMAP Signatures of Differentially Expressed Genes for Small Molecules
Set type: small molecule perturbation
Association: gene-small molecule associations by differential expression of gene following small molecule perturbation
Measurement: gene expression by L1000 assay

Increased expression (43):
1060P11.3, ADD3, ASCL1, BEX1, CA12, CALML4, CAV1, CPB1, CSTA, CXCL13, DDX21, DLK1, DMXL2, FGG, GLIPR1, H2AZ1, HAL, HCAR3, HMGB2, HOXB7, IGFBP5, KRT15, LILRA2, MAGEA12, MAGEA3,
MAGEA6, MXI1, NGRN, NPTX2, NRIP1, PRAME, PTHLH, SAP30, SCGB1D2, SCGB2A2, SCN3A, SERPINA1, SERPINB5, SLC2A3, TLR4, TSPAN7, VNN1, ZFAND5

Decreased expression (53):
- ADIRF (adipogenesis regulatory factor)
- SFRP4 (secreted frizzled related protein 4)
- COMP (cartilage oligomeric matrix protein)
- MFAP5 (microfibril associated protein 5)
- PRDX2 (peroxiredoxin 2)
- EFNB2 (ephrin B2)
- CNDP2 (carnosine dipeptidase 2)
- MAP7 (microtubule associated protein 7)
- TRIB2 (tribbles pseudokinase 2)
- PMP22 (peripheral myelin protein 22)
- VPS28 (VPS28 subunit of ESCRT-I)
- PLP2 (proteolipid protein 2)
- SPON1 (spondin 1)
- RGCC (regulator of cell cycle)
- IFRD2 (interferon related developmental regulator 2)
- TRPS1 (transcriptional repressor GATA binding 1)
- CLDN3 (claudin 3)
- ASPN (asporin)
- MUC16 (mucin 16, cell surface associated)
- MMP7 (matrix metallopeptidase 7)
- DOCK4 (dedicator of cytokinesis 4)
- MMP11 (matrix metallopeptidase 11)
- RNASE1 (ribonuclease A family member 1, pancreatic)
- CLTC (clathrin heavy chain)
- EIF5A (eukaryotic translation initiation factor 5A)
- SULF1 (sulfatase 1)
- KRT7 (keratin 7)
- ESR1 (estrogen receptor 1)
- OSBPL10 (oxysterol binding protein like 10)
- PCSK1N (proprotein convertase subtilisin/kexin type 1 inhibitor)
- TGM2 (transglutaminase 2)
- SFTPC (surfactant protein C)
- ZNF264 (zinc finger protein 264)
- AZGP1 (alpha-2-glycoprotein 1, zinc-binding)
- CXCR4 (C-X-C motif chemokine receptor 4)
- TXNDC9 (thioredoxin domain containing 9)
- SOX9 (SRY-box transcription factor 9)
- FAP (fibroblast activation protein alpha)
- SLC34A2 (solute carrier family 34 member 2)
- SEMA4C (semaphorin 4C)
- COL11A1 (collagen type XI alpha 1 chain)
- HPCAL1 (hippocalcin like 1)
- CLDN4 (claudin 4)
- CLIC4 (CLIC family member 4)
- SERPINF1 (serpin family F member 1)
- IGF1 (insulin like growth factor 1)
- WIPI1 (WD repeat domain, phosphoinositide interacting 1)
- TACSTD2 (tumor associated calcium signal transducer 2)
- FGF13 (fibroblast growth factor 13)
- BCL7B (BAF chromatin remodeling complex subunit BCL7B)
- SCGB1A1 (secretoglobin family 1A member 1)
- TIMP3 (TIMP metallopeptidase inhibitor 3)
- CHL1 (cell adhesion molecule L1 like)

Gene set: BRD-A10330754_7815359_HCC515_6.0_h_10.0_um
